LRP1
Homo sapiens, Harmonizome dataset LINCS L1000 CMAP CRISPR Knockout Consensus Signatures

low density lipoprotein receptor-related protein 1. The protein encoded by this gene is an endocytic receptor involved in several cellular processes, including intracellular signaling, lipid homeostasis, and clearance of apoptotic cells. In addition, the encoded protein is necessary for the A2M-mediated clearance of secreted amyloid precursor protein and beta-amyloid, the main component of amyloid plaques found in Alzheimer patients. Expression of this gene decreases with age and has been found to be lower than controls in brain tissue from Alzheimer patients. [provided by RefSeq, Jan 2010] (NCBI Entrez Gene Database, 4035)

Link: https://ncbi.nlm.nih.gov/gene/4035
Set type: gene perturbation
Association: gene-gene associations by differential expression of gene A following perturbation of gene B
Measurement: gene expression by L1000 assay

Increased expression (250):
PRPF4 PAK1 HBB GATM PRDX2 ALCAM CA2 NTS RRS1 DNAJA3 GNAS HHEX NTRK2 SORL1 LRIG1 CPA3 SLC6A8 CD40 PBX1 SMC2 SRSF1 PRKCA LGALS13 GRIA2 MS4A3
IMPA2 ERLIN2 EIF5A FCER1A CSRP3 EPAS1 RAD23B LMNB1 GNAI1 SET MPO SUB1 MDFIC ANP32A NR2F1 OIP5 NMU OLFM4 ID1 FZD6 GPD1L FIS1 GGH SLC2A4RG PRKDC
FGFR1 ASF1B CD302 SHCBP1 DUT CHN1 HYOU1 CCDC47 PRIM1 DUOX2 GANAB SERPINE2 SORD SLC16A1 DACH1 PRKACB MT2A XK CST3 UNG CDKN2C PLPBP RAD51AP1 PON2 DLST
PUF60 CDC6 TFPI COQ2 CPE UBE2N ANOS1 FOXF1 KLHL23 PEA15 CPOX CADPS2 RNF130 KANK2 PPARG SNCA SPRR1B FANCI SI PBK APEX1 CSGALNACT1 PSIP1 CXCL6 RMI1
FGFR3 ORC1 SPARC FABP1 HOXA10 MT1E NEK2 DCXR NETO2 TM6SF1 CCNA2 MTAP SAP30 PCCB CETN2 RAD51C GPI HMGB1 HADHA IMPDH2 MYBL1 WNT5A GINS1 KRT13 NCAPH
MAGEA4 RBBP4 AGPAT5 MCM2 GUCY2C TNFSF13B FGFR2 NCKIPSD SYT1 SUV39H1 CANX TMX4 RANBP1 KIF15 DEFA5 CDC7 LGR5 CCNE2 POLE2 HNRNPA0 DDOST ABHD10 PRPF19 PLAGL1 ACTB
ACE2 KIF18A DAZAP2 SFRP1 IARS1 PCSK1 POLD3 ARMC1 PLN SERPINB4 IL27RA NRGN ZBTB18 GOLM1 XPO7 PCP4 NFIB TYRP1 TCEA1 PHB2 HELLS PRPS2 OLFM1 NR1H4 LRIF1
KIF20A TRMT5 UGT2B17 PDIA3 SACS STOML2 PI3 EDN3 KIF18B CLCA1 CLGN ELOVL6 ALAD BASP1 POLE3 RFC5 TFDP1 SMCO4 MT1H NUCKS1 PCBP2 TCEAL2 DNA2 LOXL1 KIF11
RPS6KA2 CBX7 LTA4H PARPBP ANXA3 FTO MEX3D PTCH1 MAT2B SLC22A4 OTULINL ASF1A C8orf33 REG3A PLK4 FBXO5 TUBGCP4 APPL1 RBM38 COL4A5 NUSAP1 RCN2 CCNF BMP7 VEZF1
MXI1 NONO AXL B3GNT1 TNC PRKAR2A ZNF189 TAF9B PFAS GATA2 EIF2S3 NCOA4 TMA16 ZNF184 AKR7A2 FBXO21 GEMIN2 PSAT1 FOXM1 CRYBG1 MSLN CHRM3 GALNT12 FBL AKR1B10

Decreased expression (249):
IFI6, CHAC1, AZGP1, DSP, HSPA1A, ATF3, IFI27, MX1, PROM1, PERP, UBE2L6, ADM, CTSD, GADD45A, MMP9, SCGB2A1, IER5, ISG15, CD14, RGS16, INHBA, LTF, SFRP4, S100A9, FTH1,
IRF7, TSPAN13, ECM1, HTRA1, CRYAB, POSTN, VNN1, THBS2, CDKN1A, NVL, CYP1B1, SAT1, IPO13, HMOX1, PTK2B, KRT23, VEGFA, SLC1A1, KLF6, LCN2, NEU1, PLAAT3, MAP7, CNPY3, MYO6,
AKAP9, KRT19, RND3, S100A8, CXCL8, IFI44L, SCGB2A2, JUP, CEL, CA12, CCL20, SERPINB2, PLAAT4, TIMM22, TUBB2B, SWAP70, H2AC6, SCGB1D2, NT5E, LYN, MAFB, TDO2, TUBB2A, MLPH, BPHL,
HSPA6, ASS1, DCN, AEBP1, MVP, AKR1C2, CFB, DDIT3, IFRD1, POLDIP2, GABRP, EPCAM, SERPINF1, COMP, H2BC5, BTG1, SNAI2, STK26, IFIT1, AMIGO2, TRAPPC6A, RAMP1, GPRC5A, ITGAM, IFI35,
SPON2, LXN, MAFF, PARP12, TIMP3, CHST15, AHNAK2, OAS1, PELI1, DNAJB2, TBC1D8, WSB1, TIPARP, CDH1, MTCH1, POLR2D, C3AR1, LGALS4, YPEL5, PCOLCE, MBL2, PHLDA2, SKAP2, ICAM2, PRSS23,
PDE4DIP, ISG20, APOD, KRT15, MFAP3L, MMP19, PYCARD, CAST, HSPB8, SORBS2, NUPR1, PPP1R15A, XAF1, CD3D, CLEC2B, EIF4E2, KYNU, JMJD6, KLF10, C5AR1, HSPB1, EFNA1, OGA, FN1, DKFZP586I1420,
CRISPLD2, VTCN1, ALOX5AP, ZNF91, CLDN7, THBS1, NID2, KLRK1, IFI44, RGS4, MYC, GSE1, HSPA2, FPR1, AHR, RALA, CLEC3B, GPNMB, PTPRK, MIR22HG, PIK3CA, RRAGC, CD8A, RAB25, GBA1LP,
H2BC12, TYROBP, CD163, ELF3, UFM1, EHD1, ARAP2, NDRG1, LRRC15, ATP6V1F, AGFG1, KRT14, PTPRC, S100A14, USP47, LHFPL2, BRD2, ACAN, GARS1, MXRA5, SP100, CEACAM1, PLXNB2, EMP1, DAAM1,
MNT, ENAH, FRS2, PLEKHF1, MUC5B, COL11A1, CD52, TPPP3, BIK, SQSTM1, NOTCH1, PMAIP1, BAMBI, SERPINA3, PPP1R7, IRS1, ANGPTL4, S100A11, THBS4, NAMPT, RTP4, AGAP1, JUN, CD248, SERPINA5,
FRMD4B, SERPING1, DEGS1, AK1, CHI3L2, UPP1, GAPDH, TRPM4, HDLBP, PXDC1, CTH, CHPF, SNHG32, NRIP3, SLC67A1, ICA1, GJA1, RCAN1, FOS, SAMSN1, TCIRG1, PFKFB3, SLC38A1, BCL2A1
